# GSE137631 Obese-(RYGB) Exercise Hs Muscle

Organism: Homo sapiens
Source: Enrichr library Diabetes Perturbations GEO 2022
Set type: genes differentially expressed in disease samples or models against controls
Resource: https://appyters.maayanlab.cloud/#/Gene_Expression_T2D_Signatures

Down-regulated or lower (198):
SLC26A9, FAM229A, STAC2, DNAJC25-GNG10, STX5, PILRA, NNMT, SRXN1, XPC, CCR6, FCGR1A, TMEM255A, MYCL, PHLDA3, GPR82, SYN1, FMN2, MEIG1, SAXO2, TICAM2, SCN1A, TUFT1, SLC24A4, DUSP18, CRYBG3,
LPAR3, MFSD2B, MYO5C, IRF7, HLA-DRB3, ZNF862, NKRF, SPATA6L, DDX11, ELAVL2, WWC2, TMEM175, P2RX3, ZNF230, SH3BP5L, NAT9, STK32C, NCR1, KIF18A, ATAT1, ZNF707, UTS2B, RAB20, ARL17A, DPYSL5,
RND3, SRRM4, COL11A2, OR11A1, DMGDH, MIIP, BTAF1, IGLL5, NAGS, CABP1, SARDH, KRTAP9-6, TRAPPC1, MASP2, SLC5A5, RELL1, JAKMIP3, LIN37, PAPPA, ZNF446, PIWIL2, VANGL2, RHBDL2, ZNF628, NLRC5,
DNAH12, HAUS7, INO80B, ATF3, CYP46A1, CDK18, PRSS50, CCDC158, ZNF286A, PRTG, EXOSC4, UGT1A7, YJEFN3, ERRFI1, GIMAP2, SLC13A5, AGAP4, RECQL, SLC52A2, COL4A3, PCDHGA12, TFEC, TYMS, KLHL2, ZNF607,
CCDC63, IL12RB2, TMEM191C, CPEB2, IER3, SLC22A17, TRIM58, INO80E, MMP25, BEX2, GTSF1, AQP3, ATP8A2, LRRTM2, SEC14L3, NOTO, PIGQ, COL24A1, CISH, POTEH, GSDMD, HMGCS2, GBP1, BRSK1, CALN1,
SPOCK1, ZNF487, RIMS1, LRSAM1, HLA-DMB, EPHA1, SCGB1D2, SIGLEC15, FOXM1, GTF2H2C, CA12, IL19, TVP23C-CDRT4, PCDHGB7, ANKMY2, BCL6, MLLT11, UBE2C, CDK15, PLEKHS1, DOHH, DRC3, ECT2L, GOLGA6L9, SATB2,
ENKUR, SLC38A1, MDGA2, SCAMP5, ZNF569, AIRE, NUP210, PCDHGA9, LRRC66, MT1E, TBC1D3I, SLC52A1, ATXN7L1, PPP1R27, TNFRSF14, AQP6, HSFY2, TIPARP, RRP1B, SIGIRR, IGFN1, SPATA31C1, AMHR2, PIGO, IL2RG,
SAMD14, TCP11L1, NSG1, GPR141, NFAM1, CALML4, TREML2, LRRC8E, CA6, EDA2R, FMN1, WNT3, CCDC85A, SPATA31A7, LY6G5C, FSIP2, NPIPB3, RHOXF2B, FERMT1, BNIP1, CNKSR2, SLC2A6, OASL

Study: GSE137631
